RIOK3 knockdown 96h HCC515
Homo sapiens, Enrichr library L1000 Kinase and GPCR Perturbations

Set type: genes differentially expressed after knockdown, knockout, mutation or overexpression of the named gene
Resource: https://clue.io/

Up-regulated or higher (300):
ABCB11, ABCC9, ACAA1, ACVR1B, ADGRV1, AGBL3, AMELX, ANP32CP, AP4E1, APC2, ARSB, ASMTL-AS1, ATF7IP, ATP6V0A2, ATXN3, B4GALNT1, BICRA, BLCAP, BMP3, BPNT1, BRF1, BTBD18, C5AR2, CA5B, CATR1,
CCDC82, CCIN, CCL27, CCNT2, CCT8L2, CDH20, CEBPD, CEP152, CEP43, CFAP410, CFAP43, CHD4, CHRNB3, CLOCK, COBLL1, CREBZF, CRHR1, CSNK1E, CYP2B6, CYSLTR1, DBF4B, DBT, DCAF13, DELE1, DHRS12,
DIAPH3, DKFZP434C153, DKFZP547G183, DMC1, DOP1A, DYM, EBLN2, EEF1A1, EPO, EXOC7, EXOSC1, FAM182B, FAM215A, FAM8A1, FARP1, FBXO24, FCGR1A, FGF22, FLAD1, FLJ42627, FSCN2, FUBP1, GABARAPL3, GABRR1, GARNL3,
GCM2, GDAP1, GNAT1, GNRH1, GON4L, GPLD1, GPR173, GRIA3, H2AC11, H2BC13, H4C1, HCG9, HERC2, HEXA-AS1, HNRNPA3P1, HOXC5, HPS6, HR44, HTT, HUWE1, ID2B, IKZF2, IKZF4, IMPG1, IRGQ,
ISG20L2, ITFG2, ITSN1, IVD, KCNA1, KHDC4, KIF24, KIR2DL1, KIR3DL1, KLRA1P, KLRF1, KMT2A, KNL1, KRT19P2, KRTAP5-9, LCMT2, LDB1, LINC01587, LINC02249, LOC100127886, LOC100287387, LOC100507619, LOC1720, LOXL3, LPAR4,
LPL, LRTM1, LZTR1, MAFB, MAGEB3, MAGEB4, MAML3, MAP2K7, MAPK11, MAPK4, MASP1, MASP2, MAST2, MAU2, MBTD1, MCTP2, MED25, MIA2, MOGAT2, MROH9, MTMR1, MTMR10, MVK, MXD4, NBR2,
NDUFAF7, NEU2, NF2, NOS2, NPFF, NPHP1, NR2F6, NSUN7, NUDT13, OGA, OPN1SW, OPRD1, OR2J2, OR3A2, PACS1, PAPOLG, PBXIP1, PCDH11X, PCDHGA11, PCSK6, PDC, PDCD6, PDE6A, PDGFB, PHLPP1,
PIN1P1, PIP4K2B, PKNOX1, POLG, POLR2J4, PPARA, PRDM10, PRO2964, PROZ, PSKH1, QPCTL, RAB40A, RAPSN, RARS2, RAVER2, RBM26, RECQL5, REPS1, REST, RORB, RPL13, RPL13A, RPL21, RPL23A, RPL28,
RPL29, RPL3, RPL32, RPL37, RPL39, RPL41, RPL6, RPL7, RPL9, RPS12, RPS13, RPS14, RPS17, RPS18, RPS2, RPS23, RPS24, RPS27, RPS29, RPS3A, RPS6, RPSA, RPUSD2, RREB1, RRN3P1,
RTL10, S1PR5, SAP30L-AS1, SBNO1, SCN11A, SCN8A, SEC14L4, SIRT5, SLC25A16, SLC2A4, SLC6A13, SLIT3, SMAD5-AS1, SMG7-AS1, SMIM2, SNAPC4, SNHG20, SNRNP200, SNX29P2, SOX30, SPATA31F2P, SPI1, SPO11, SPTLC2, SREK1IP1,
SUGP2, SYCE1L, SYF2, TAS2R10, TAS2R13, TAS2R7, TBX1, TCF3, THAP9, TLX2, TMEM177, TP63, TPT1, TRPC5, TRPV5, TSC22D3, TSHZ2, TTLL5, TUT4, UBE3A, UNC93A, USP34, USP49, USP53, VAC14,
VGLL3, VHL, VPREB1, VPS13B, VPS13C, VPS53, WDTC1, WRN, XYLB, YIF1B, YIPF4, ZBTB3, ZC3H7B, ZFP30, ZFTA, ZNF221, ZNF234, ZNF254, ZNF355P, ZNF362, ZNF440, ZNF500, ZNF674, ZNF695, ZNF75D

Down-regulated or lower (300):
ABCB9, ABCE1, ABCG4, ABL2, ACE, ACKR2, ADAM20, ADAM5, ADPRH, ADRA1D, ADRB3, AFF3, AFF4, AGBL5, AMELY, ANK1, ANXA2P3, ARC, ARFIP1, ARHGAP10, ARHGAP6, ARHGEF15, ARMC8, ASIC1, ATAD3A,
ATG2B, ATP2C1, ATP6V1G2, ATXN8OS, AUNIP, AURKC, B4GALT6, BFSP2, BIRC5, BLVRA, BUB1, C12orf43, CACNG5, CADM3, CAMK2B, CATSPERG, CBLB, CCDC7, CCNB1, CCSER2, CD28, CD6, CDC14A, CDC20, CDCA8,
CDK1, CDK17, CDK7, CDKL5, CEBPB, CENPM, CENPS, CEP85, CGGBP1, CHRD, CHRNA4, CLDN9, CLUL1, CNGB3, CNTFR, COL13A1, COLGALT2, COPS3, COX10, CPAP, CPLANE2, CSF1, CSF2RA, CSN1S1, CSN2,
CSN3, CST8, CT55, CTSL, DCHS2, DCLRE1B, DGKG, DLGAP1, DNM1, DOCK6, DONSON, EDA2R, EFCC1, EIF5A2, ELK1, ELK4, EPHA2, ERCC6L, EXD2, EXOG, EYA3, FAM66D, FANCC, FASTKD4, FEV,
FGF6, FICD, FOXD2, FRMD4B, FRS3, GABRG3, GAST, GDF15, GDF5, GINS3, GIT2, GPN1, GPR45, GRAP2, GRM1, GRM4, GTPBP1, GUCY2D, H1-6, H2AZ1, HERC3, HJURP, HMGB1, HMOX2, HNF1B,
HSD17B10, HSD17B11, HSD17B3, HSPA1L, HTR1F, HTR7P1, IARS2, ICMT, IL1RAPL1, IL21, IL36A, ILK, JMJD6, KANSL3, KCNAB3, KCNC3, KCNE2, KCNV2, KIF20B, KIF25, KIF2C, KIF4A, KLHL1, KRT84, LENEP,
LIMK1, LLGL1, LMAN1L, LOC100129648, LOC400084, LOC730227, LRRC36, MADCAM1, MAP3K19, MCPH1, MED31, MED8, METTL5, MGAT5, MIP, MOS, MRM1, MRPL35, MRPS34, MTHFR, MYBPC3, MYCBP, MYT1, NAGLU, NASP,
NDUFS1, NKX3-1, NT5M, NUP205, NUP88, NUP98, OARD1, OR2F1, OR2H1, OR52A1, OR5I1, OR7C1, OSM, PARP11, PCDHA3, PCNA, PDE1C, PDE6G, PDLIM7, PDPR, PHF2, PHF8, PIGA, PIK3C3, PIK3CB,
PIWIL2, PKD2L1, POLR1F, PRDM16, PRKCA, PRPF18, PRPS1L1, PSIP1, PSMA2, PTPN22, PTTG3P, PUS1, PVT1, RAB30, RASA3, RBM12B-AS1, REEP2, RERE, RGS10, RHBDD3, RMI1, RNF8, RPN1, RRM1, RRP8,
RUVBL1, RXYLT1, RYK, SAGE1, SAP18, SCLY, SCN5A, SCNN1G, SEC22A, SEC23B, SLC37A1, SLC5A5, SLC5A7, SLC66A1, SLC6A7, SLC7A10, SMC4, SMYD5, SOCS3, SORBS1, SORT1, SPATA6L, SPN, SRF, SRSF3,
SRSF7, SSUH2, SSX3, SSX5, STAMBP, STARD8, STAT5B, STMN1, SUCLG1, SYDE1, TBC1D1, TBL1Y, TBX10, TCP10L3, TEDC2, TEX13B, THAP3, TIMCC, TIMELESS, TLR6, TMCO1, TNK1, TNR, TOE1, TOM1L2,
TOP3A, TRA2B, TRIM68, TRPC2, TSC2, TSPY1, TSSC4, TSSK1B, TUBA8, TYMS, UCP3, ULBP2, URGCP, USP39, WDR1, WWTR1, XPO4, YY2, ZBTB48, ZNF132, ZNF143, ZNF276, ZNF280A, ZNF76, ZNF771
